Gene list: CPC013 HEPG2 6H-BRD-K68202742 (trichostatin a)-10.0
Species: Homo sapiens
Database: Enrichr library LINCS L1000 Chem Pert
Set type: genes differentially expressed after treatment with a drug or compound
Resource: https://clue.io/

Up-regulated or higher (178):
AAK1, ABCC3, ABHD4, ABI2, ACAT2, ACKR4, ACOX1, ACTL8, AGPAT1, AIF1, AIRIM, AKAP9, AKR1C2, ALAS1, ALDH18A1, ALG8, ALOXE3, AMPH, APAF1, APBB2, APIP, APOE, APOOL, ARF3, ARG2,
ARHGAP28, ARL4C, ARPP19, ATP2B2, ATP5MG, AURKA, AURKB, BAP1, BAX, BECN1, BFSP2, BIN3, BIRC2, BLNK, BLOC1S1, BNIP3, C1QA, C1QB, C3orf36, C5, C6orf47, CA12, CA5BP1, CACNA1D, CALCRL,
CAMK2B, CAPN9, CASP1, CBFB, CCDC144A, CCHCR1, CCNA1, CCNA2, CCND2, CD1B, CD2BP2, CD8B, CDC25A, CDK13, CDKN2A, CDKN2D, CDS2, CES2, CHMP6, CIB2, CLEC16A, COCH, COL18A1, CREB3L1, CREBL2,
CREG1, CRH, CRNN, CRYGA, CRYGC, CSNK1G2, CTAGE11P, CTBP1, CXCL10, CXCL11, DCLK1, DCTD, DCUN1D4, DDX52, DERA, DGCR8, DHRS12, DHRS7, DHX32, DLGAP1, DMAC2, DMTN, DNAH3, DNASE1L3, DNMT3L,
DNTTIP2, DPT, DST, DUSP1, EDNRA, EID1, EIF2D, EIF4B, ELOC, EPB41L1, EPS8L1, ESRRA, ETV2, F10, FAM182B, FAM53C, FBXO24, FKBP6, FOSL2, FUT1, GADD45A, GALC, GHR, GNAI3, GORASP2,
GPATCH8, GRN, GRTP1, GTF2H3, H2AX, HADHA, HBS1L, HCG4, HERC6, HESX1, HMGXB4, HSPH1, IDH2, ISOC1, ITFG1, LAMA3, MAP3K4, MELK, MPIG6B, NABP2, NFATC3, NFIB, NPY, NR0B1, OSGIN1,
P4HTM, PATJ, PIP4K2B, PLEKHM1, PLS1, PNLIPRP2, PPID, PPIG, PRKCQ, PSMD9, PTMA, RARB, RASA1, RETREG2, REX1BD, SPP1, STUM, STX1A, TAF7L, TAF9B, TEDC2, VWA7, WIPI1, ZNF451, ZNF593,
ZNF783, ZNF91, ZNHIT2

Down-regulated or lower (114):
- AASDHPPT (aminoadipate-semialdehyde dehydrogenase-phosphopantetheinyl transferase)
- ABCE1 (ATP binding cassette subfamily E member 1)
- ACTR2 (actin related protein 2)
- ADAMTS8 (ADAM metallopeptidase with thrombospondin type 1 motif 8)
- AGER (advanced glycosylation end-product specific receptor)
- ALX3 (ALX homeobox 3)
- AREG (amphiregulin)
- ARHGAP25 (Rho GTPase activating protein 25)
- ARHGAP33 (Rho GTPase activating protein 33)
- ARID5B (AT-rich interaction domain 5B)
- ARL3 (ARF like GTPase 3)
- ASGR1 (asialoglycoprotein receptor 1)
- ATP2C1 (ATPase secretory pathway Ca2+ transporting 1)
- ATP6V0E1 (ATPase H+ transporting V0 subunit e1)
- AURKA (aurora kinase A)
- AVPI1 (arginine vasopressin induced 1)
- AXIN1 (axin 1)
- BAHCC1 (BAH domain and coiled-coil containing 1)
- BBIP1 (BBSome interacting protein 1)
- BEX4 (brain expressed X-linked 4)
- BPHL (biphenyl hydrolase like)
- CACNA1I (calcium voltage-gated channel subunit alpha1 I)
- CACNB1 (calcium voltage-gated channel auxiliary subunit beta 1)
- CALY (calcyon neuron specific vesicular protein)
- CAMK2B (calcium/calmodulin dependent protein kinase II beta)
- CASP1 (caspase 1)
- CBS (cystathionine beta-synthase)
- CCL5 (C-C motif chemokine ligand 5)
- CDHR1 (cadherin related family member 1)
- CDK5RAP3 (CDK5 regulatory subunit associated protein 3)
- CFAP68 (cilia and flagella associated protein 68)
- CFLAR (CASP8 and FADD like apoptosis regulator)
- CHL1 (cell adhesion molecule L1 like)
- CLCNKB (chloride voltage-gated channel Kb)
- CLEC7A (C-type lectin domain containing 7A)
- CLN3 (CLN3 lysosomal/endosomal transmembrane protein, battenin)
- COIL (coilin)
- COPZ1 (coat protein complex I subunit zeta 1)
- CRYBB1 (crystallin beta B1)
- CRYZ (crystallin zeta)
- CSPG5 (chondroitin sulfate proteoglycan 5)
- CXCR1 (C-X-C motif chemokine receptor 1)
- CXCR4 (C-X-C motif chemokine receptor 4)
- DAXX (death domain associated protein)
- DBP (D-box binding PAR bZIP transcription factor)
- DEGS1 (delta 4-desaturase, sphingolipid 1)
- DMAC2L (distal membrane arm assembly component 2 like)
- DMP1 (dentin matrix acidic phosphoprotein 1)
- DNAJC4 (DnaJ heat shock protein family (Hsp40) member C4)
- DPF2 (double PHD fingers 2)
- DPY19L2P2 (DPY19L2 pseudogene 2)
- DPYSL4 (dihydropyrimidinase like 4)
- EBP (EBP cholestenol delta-isomerase)
- EIF2AK1 (eukaryotic translation initiation factor 2 alpha kinase 1)
- EIF5A (eukaryotic translation initiation factor 5A)
- ELAVL1 (ELAV like RNA binding protein 1)
- FAM149B1 (family with sequence similarity 149 member B1)
- FAM153A (family with sequence similarity 153 member A)
- FGA (fibrinogen alpha chain)
- FHL1 (four and a half LIM domains 1)
- FHL2 (four and a half LIM domains 2)
- FOXI1 (forkhead box I1)
- FTSJ1 (FtsJ RNA 2'-O-methyltransferase 1)
- GABRR2 (gamma-aminobutyric acid type A receptor subunit rho2)
- GAPDH (glyceraldehyde-3-phosphate dehydrogenase)
- GFAP (glial fibrillary acidic protein)
- GM2A (ganglioside GM2 activator)
- GPR137 (G protein-coupled receptor 137)
- GRIN1 (glutamate ionotropic receptor NMDA type subunit 1)
- HBB (hemoglobin subunit beta)
- HFE (homeostatic iron regulator)
- IDUA (alpha-L-iduronidase)
- INTS9 (integrator complex subunit 9)
- JMJD6 (jumonji domain containing 6, arginine demethylase and lysine hydroxylase)
- KAZN (kazrin, periplakin interacting protein)
- KCNA6 (potassium voltage-gated channel subfamily A member 6)
- KIF17 (kinesin family member 17)
- KIR3DX1 (killer cell immunoglobulin like receptor, three Ig domains X1 (pseudogene))
- KNOP1 (lysine rich nucleolar protein 1)
- L1CAM (L1 cell adhesion molecule)
- LINC01565 (long independently transcribed non-coding RNA 1565)
- LPGAT1 (lysophosphatidylglycerol acyltransferase 1)
- MAP2K3 (mitogen-activated protein kinase kinase 3)
- METRN (meteorin, glial cell differentiation regulator)
- MYO1F (myosin IF)
- MYOZ1 (myozenin 1)
- NALF1 (NALCN channel auxiliary factor 1)
- NOP56 (NOP56 ribonucleoprotein)
- NR4A3 (nuclear receptor subfamily 4 group A member 3)
- OXA1L (OXA1L mitochondrial inner membrane insertase)
- P3H2 (prolyl 3-hydroxylase 2)
- PAN2 (poly(A) specific ribonuclease subunit PAN2)
- PCLAF (PCNA clamp associated factor)
- PDPK1 (3-phosphoinositide dependent protein kinase 1)
- PIGF (phosphatidylinositol glycan anchor biosynthesis class F)
- PRDX6 (peroxiredoxin 6)
- PREPL (prolyl endopeptidase like)
- PRR15L (proline rich 15 like)
- PSMD10 (proteasome 26S subunit, non-ATPase 10)
- RAB3GAP1 (RAB3 GTPase activating protein catalytic subunit 1)
- RFX5 (regulatory factor X5)
- RGS7 (regulator of G protein signaling 7)
- SH3BP5 (SH3 domain binding protein 5)
- SHTN1 (shootin 1)
- SMNDC1 (survival motor neuron domain containing 1)
- SPAG1 (sperm associated antigen 1)
- STAT5B (signal transducer and activator of transcription 5B)
- TANC2 (tetratricopeptide repeat, ankyrin repeat and coiled-coil containing 2)
- TBC1D1 (TBC1 domain family member 1)
- TGFB1 (transforming growth factor beta 1)
- TMCO1 (transmembrane and coiled-coil domains 1)
- TMEM258 (transmembrane protein 258)
- TNPO2 (transportin 2)
- TUBB6 (tubulin beta 6 class V)
